GATA4 KO MOUSE GSE11194 CREEDSID GENE 510
Mus musculus, Enrichr library TF Perturbations Followed by Expression

Study: GSE11194
Set type: genes differentially expressed after knockdown, knockout, mutation or overexpression of the named gene
Resource: http://www.ncbi.nlm.nih.gov/geo/

Up-regulated or higher (255):
Hspa1b, Tspan3, Rps20, Tm4sf4, Slc52a3, Nckap1, Cdkn1a, Ceacam20, Reg3g, Gsdmc, Pdzk1, Actr3, Cd24a, Rpl28, Gsr, Rac1, Phgr1, Chmp4b, Rfk, Hsd17b2, St3gal4, Spint2, Rpl7, Pfn1, Qdpr,
S100a10, Tmem117, Myl12a, Upp1, Rps25, Isx, Krt19, Wdr1, Calm1, Prss23, Ceacam1, Xpnpep2, Abcg2, Tspan1, Pglyrp1, Cdkn2b, Anxa4, Oxct1, Hspa1a, Parp12, Casp1, CLCA3P, Cd9, H2bc4, App,
Suox, Tmem45b, Rps24, Sdc1, Agr2, Sqstm1, Efhd2, Acta1, Slc25a20, Slc51b, Ndfip1, Gdpd1, Slc26a2, Rps11, Nr1h4, Iqgap2, Fdps, Mlf2, Rpl36, Rpl7a, Muc3a, Actn4, MT2A, Tm4sf20, Casp8,
Slc25a4, Ido1, Rpl23a, Spink4, Lpcat3, Rpl6, Vnn1, Ppp1ca, Pls1, Stk17b, Septin5, Eif3f, Tspan8, Txnip, Prr13, Guca2a, Rhob, Tuba4a, Rpl8, Arf6, Slc5a8, Uba52, Rpl13a, Agpat2, Nptn,
Rpl32, Tmigd1, Fam3d, Ethe1, Ghitm, Itln1, Atp8b1, Rpl10, Arpc3, Atp5po, Slc25a24, Fabp6, Cdh1, Rpl34, Rps19, Hsp90ab1, Sgk1, Rpl14, Dgka, Lgals3, Krt7, Mrfap1, Cldn7, Slc28a2, Rps23,
Mptx1, Slc44a4, Azin1, Gzmb, Tmsb4x, Pnliprp2, Trim15, Slc10a2, Asah1, Gpx2, Rps5, Mgst1, Sqle, Pof1b, Cap1, Ubc, Prdx1, Eeig1, Dnpep, Slc39a4, Actg1, Slc13a1, H2bc13, Chmp2b, Tax1bp3,
Ppp1r14d, Sem1, Capzb, Ppia, Cd55, Rpl22, Rps7, Rpl27, Pla2g4c, Rplp2, Csnk1a1, Rps27l, Ctnnb1, Mep1a, Reg4, Noct, S100a6, Capza1, Rpl19, Myl6, Pnp, Defa4, Rbm45, Rnase4, Insig2,
Rps29, Papss1, Slc40a1, Slc34a2, Nipal1, Msmo1, Cttn, Krt8, Klk1, Slc3a1, Hck, Scin, Lgals9, Mgat4c, Cfl1, Slc51a, Hnf4a, Eif1, Tmsb10, Cldn2, Cd74, Aspa, Dynll1, Nts, Gng12,
Abhd3, Epcam, Rps2, Gnb2, Elovl1, Slc7a9, Sat1, Itprid2, Smim15, Polr2k, Slc30a1, Myl12b, Cyba, Skp1, Perp, Krt18, Gclc, Dpep1, Canx, Nudt4, Gmds, H1f2, S100g, Naaladl1, Nostrin,
Manf, Naca, Laptm4b, Snrpd2, Ech1, Fbp1, Gnai3, Ywhaz, Me1, Idi1, Egln3, Sdcbp2, Muc2, Golm1, Gsdme, Cubn, Cldn3, Rps26, Capns1, Taldo1, Cycs, Ezr, Pmp22, Rps10, Slc1a1,
Rpl10a, Fam3b, Nars1, Hmgcs1, Bcl2l15

Down-regulated or lower (228):
Cdc50b Cyb5a Acbd4 Smpdl3b Reg3a Slc7a8 Tmem41a Cgref1 Cyp1a1 Tmem37 Susd2 Ephx2 MARC2 Chdh Nat8 Slc13a2 Hadh Xdh Atl2 Slc6a8 Cyb5r3 Anpep Sec14l2 Ccl24 Lpgat1
Casp3 Mcfd2 Gstp1 Ociad2 Isg15 Kdelr1 Scp2 Dap Pacsin2 Iyd Retreg1 Pgk1 Cyb5b Ggt1 Bst1 Tm4sf5 Apoc3 Cps1 Acad11 Aldob Chgb Arg2 Slc25a15 Me2 Cat
Pgam1 Enpp3 Cbr1 Agmo Plac8 Cldn15 Pigr Dgat2 Surf4 Uqcrc1 Mdh2 Ifit1 Otop3 Ugt2a3 Gpat3 Copb2 Gstm3 Sema4g Sult1b1 Ifi30 Slc46a1 Ap1s3 Papss2 Fth1 Npc1l1
Ndufa5 Dnase1 Glod5 Ndufb3 Guca2b Slc5a1 Ak3 Dynll2 Igsf23 Gda Smad4 Dhrs4 Ace Lap3 Aco1 Tpi1 Sgpl1 Lamp1 Dgat1 Apoa4 Plpp1 Sec24d Acat1 Sec31a Slc37a4
Pcbp1 Asah2 Cd81 Rnf186 Cideb Aadac Srsf5 Ada Slc27a4 CKMT1A Mogat2 Glud1 Slc2a2 Gsdmd Hsd17b6 Prpsap1 Treh Slc27a2 Prkg2 Prdx5 Apoc2 Cda Leap2 Slc4a7 Adipor2
Adh4 Acsl5 Ppa1 Maoa Oaz1 Bpnt1 Mia2 Tmem263 Selenop Tma7 Ndufa1 Slc26a6 Psme2 H1f0 Tmbim6 Pkm Gstk1 Dstn Slc25a45 Dbp Hspd1 Slc43a2 Prxl2a Arl14 Ak2
Aldh1a1 Fcgbp ADH1A Casp6 Gsta4 Tuba1b Gpx1 Slc36a1 Dhrs1 Pcyt2 P4hb Crip1 Cdr2 Slc2a5 Creb3l2 Gstt1 Sec13 Ugt1a10 Prap1 Fmo5 Phyh Fabp2 Fam234a Fabp1 Ckb
Gip Slc16a10 Retsat Ano6 Alpi Gpx4 Olfm4 Slc7a7 Ahcyl1 Copz1 Sec23a Ugdh Selenow Maob Creb3l3 Cck Bbox1 Gde1 Ms4a10 Myo7b Slc5a11 Mme Lct Ptgr1 Apoa1
Khk Fbln1 Rbp2 Neat1 Slc3a2 Slc5a12 Plekhf1 Idh1 Ppp1cc Nfe2l2 Sco2 Tm6sf2 Abcd1 Reep6 Acy1 Rmdn3 Spns2 Dio1 Mertk Gsta1 Mttp Tmem86a Slc15a1 Mocs2 Cd36
Acaa2 Ddc Naprt
